# NR4A2 OE MOUSE GSE3571 CREEDSID GENE 1290 UP

Organism: Mus musculus (genes given as human orthologs)
Source: ChEA3 benchmark signatures
Content: genes that go up after a single transcription factor is knocked out, knocked down or overexpressed (GEO study)

Genes (294):
ABCB4, ACTR3, ACYP1, ADD1, ADH7, AHNAK, AKIRIN2, ALG2, ANGPTL2, ANP32B, ANXA2, ANXA6, AP2M1, ARF1, ARF4, ARL2BP, ARPC1A, ATF3, ATF4, ATOX1, ATP5F1A, ATP5F1C, ATP5F1E, ATP5PF, ATP5PO,
ATP6V0C, ATP6V0D1, ATP6V0E1, ATP6V0E2, ATP6V1G1, ATRAID, B2M, BRD4, BRI3, BRK1, BROX, BUD31, CALM1, CAPNS1, CAPZA1, CAPZB, CAVIN3, CCL2, CCL7, CCN4, CCNA2, CCZ1, CD81, CDC20, CDC42,
CDK2AP1, CEBPD, CHD4, CLIC1, CLPTM1, CLTA, CNIH1, CNN3, COL1A2, COL3A1, COL6A1, COL6A2, COMMD6, COPA, COPS9, COX17, COX5B, CPNE3, CRIPT, CRYAB, CSRP1, CSTB, CTSB, CTSD, DBI,
DBNL, DCAF12, DCTN3, DEGS1, DNAJC8, DNAJC9, DSCAML1, DSTN, DYNLL1, DYNLRB1, ECH1, EIF3K, EIF4EBP1, ELOB, EMP3, EN1, EPN1, ESD, FABP5, FAM120A, FDFT1, FSCN1, FTO, FXYD5, GABARAP,
GADD45A, GATM, GLIPR2, GLMP, GNAI2, GNG10, GNG5, GORASP2, GPC1, GSK3A, GSTP1, H1-2, H2AC16, H2AX, H2BC4, H3-3A, H3-3B, HDGF, HDLBP, HMGCS1, HNRNPK, HSBP1, HSPB8, HSPD1, IARS2,
IDI1, ITGB1, ITM2B, JUN, JUND, KDELR1, KRTCAP2, LAMP1, LAMTOR4, LAPTM4A, LGALS1, LLGL1, LMNA, LPAR1, LRRC59, LSM14B, MAPK6, MARCKS, MARCKSL1, MCAM, MEF2D, MEMO1, MFF, MRFAP1, MRPL43,
MRPS14, MRPS21, MSMO1, MSN, MSRB1, MT1A, MYCN, MYL12A, MYL12B, NAXE, NDFIP1, NDRG1, NDUFA7, NDUFAB1, NDUFB10, NDUFB11, NDUFB3, NDUFB9, NDUFC1, NDUFS2, NDUFS3, NDUFS5, NEK7, NPC2, NR2F1,
NT5DC2, NUDT3, PADI2, PCDHGA10, PDAP1, PDCD5, PHPT1, PIP4P2, PLEKHB2, PLIN2, PLP2, PNRC2, POLR2A, POLR2J, POMP, POSTN, PPA1, PPP2R1A, PRDX1, PROS1, PRPSAP1, PSMA2, PSMA3, PSMA6, PSMB3,
PSMC6, PSMD4, PSMD6, PSMD8, PSME3, PTMS, RAB18, RAB2A, RAB34, RAB9A, RABAC1, RAD23B, RARS2, REEP5, RHOB, RHOQ, RNF181, RPL18, RPL36, RPS10, RPS5, RPS7, RRAGC, RSU1, RTN4,
RXRB, S100A11, S100A13, S100A6, SCPEP1, SDHB, SDHC, SEC61B, SEC61G, SELENOF, SELENOK, SEMA3E, SERINC3, SF3A2, SF3B6, SLC25A39, SLC25A4, SLC6A6, SMARCC1, SMDT1, SNAI2, SNRPC, SNRPE, SNX3, SNX6,
SOX10, SPARC, SPTSSA, SQSTM1, SRP14, STOML2, SUMO3, SURF2, SURF4, SYF2, TAGLN2, TALDO1, TGFBI, TIMM17A, TIMP3, TMEM234, TMSB10, TNC, TRADD, TRAPPC2L, TRIM13, TSC22D1, TUBA1A, TUBB3, TUBB4A,
TUBB6, TXNDC16, UBAP1, UBE2R2, UBL5, UGT1A10, UNC50, UQCR11, UQCRH, UQCRQ, USE1, VAPA, VPS29, VPS4A, VPS72, WDR1, WDR77, WDR83OS, YIPF1
